Organism: Homo sapiens
Source: BioGRID ORCS
Library: Brunello (human) (CRISPRn, knockout, Cas9)
Format: Pool, positive selection
Genes scored: 19115
Analysis: MaGeCK
Hit criterion: Score.1 (FDR) < 0.25
Study: Grodzki M (2022), PMID 35086559

Hits (73):
- LYSET (lysosomal enzyme trafficking factor): FDR 0.00165
- TP53 (tumor protein p53): FDR 0.00165
- EDC4 (enhancer of mRNA decapping 4): FDR 0.00165
- TBC1D7 (TBC1 domain family member 7): FDR 0.00297
- Non-Targeting: FDR 0.00297
- ALG5 (ALG5 dolichyl-phosphate beta-glucosyltransferase): FDR 0.00919
- TLNRD1 (talin rod domain containing 1): FDR 0.00919
- XRN1 (5'-3' exoribonuclease 1): FDR 0.0105
- CDH2 (cadherin 2): FDR 0.0105
- INTS6 (integrator complex subunit 6): FDR 0.0223
- BAX (BCL2 associated X, apoptosis regulator): FDR 0.0266
- SEC63 (SEC63 protein translocation regulator): FDR 0.04
- RFXAP (regulatory factor X associated protein): FDR 0.0491
- ERICH6B (glutamate rich 6B): FDR 0.0562
- FBXW10 (F-box and WD repeat domain containing 10): FDR 0.0628
- GUCY2D (guanylate cyclase 2D, retinal): FDR 0.0628
- CCZ1 (CCZ1 vacuolar protein trafficking and biogenesis associated): FDR 0.0743
- RNF7 (ring finger protein 7): FDR 0.0745
- DISP2 (dispatched RND transporter family member 2): FDR 0.086
- ERGIC3 (ERGIC and golgi 3): FDR 0.086
- EQTN (equatorin): FDR 0.086
- ARVCF (ARVCF delta catenin family member): FDR 0.0866
- SLC30A1 (solute carrier family 30 member 1): FDR 0.0949
- DNAH2 (dynein axonemal heavy chain 2): FDR 0.112
- PAN3 (poly(A) specific ribonuclease subunit PAN3): FDR 0.115
- POM121L12 (POM121 transmembrane nucleoporin like 12): FDR 0.12
- NAGPA (N-acetylglucosamine-1-phosphodiester alpha-N-acetylglucosaminidase): FDR 0.126
- CLEC16A (C-type lectin domain containing 16A): FDR 0.126
- SCAF4 (SR-related CTD associated factor 4): FDR 0.126
- INTS12 (integrator complex subunit 12): FDR 0.132
- SMCHD1 (structural maintenance of chromosomes flexible hinge domain containing 1): FDR 0.132
- RAB33B (RAB33B, member RAS oncogene family): FDR 0.135
- SARNP (SAP domain containing ribonucleoprotein): FDR 0.135
- PRSS12 (serine protease 12): FDR 0.147
- GRIA2 (glutamate ionotropic receptor AMPA type subunit 2): FDR 0.16
- CARM1 (coactivator associated arginine methyltransferase 1): FDR 0.16
- THAP7 (THAP domain containing 7): FDR 0.16
- WDR81 (WD repeat domain 81): FDR 0.16
- RBM14-RBM4 (RBM14-RBM4 readthrough): FDR 0.16
- SLC36A1 (solute carrier family 36 member 1): FDR 0.16
- DNM2 (dynamin 2): FDR 0.167
- ITFG2 (integrin alpha FG-GAP repeat containing 2): FDR 0.167
- MPLKIP (M-phase specific PLK1 interacting protein): FDR 0.18
- FLVCR2 (FLVCR choline and putative heme transporter 2): FDR 0.18
- VAC14 (VAC14 component of PIKFYVE complex): FDR 0.18
- SLC33A1 (solute carrier family 33 member 1): FDR 0.187
- SLC12A5 (solute carrier family 12 member 5): FDR 0.19
- ATXN1L (ataxin 1 like): FDR 0.19
- PKHD1L1 (PKHD1 like 1): FDR 0.19
- ZNF287 (zinc finger protein 287): FDR 0.19
- HAPSTR1 (HUWE1 associated protein modifying stress responses): FDR 0.19
- ALG9 (ALG9 alpha-1,2-mannosyltransferase): FDR 0.193
- DEPDC5 (DEP domain containing 5, GATOR1 subcomplex subunit): FDR 0.193
- FGF5 (fibroblast growth factor 5): FDR 0.204
- SACK1G (scaffolding CK1 anchoring protein G): FDR 0.204
- DRGX (dorsal root ganglia homeobox): FDR 0.204
- MYH13 (myosin heavy chain 13): FDR 0.204
- EPN1 (epsin 1): FDR 0.204
- C19orf44 (chromosome 19 open reading frame 44): FDR 0.21
- RFX7 (regulatory factor X7): FDR 0.215
- ATP6V0E1 (ATPase H+ transporting V0 subunit e1): FDR 0.219
- PDIA6 (protein disulfide isomerase family A member 6): FDR 0.231
- NPRL2 (NPR2 like, GATOR1 complex subunit): FDR 0.232
- CCM2 (CCM2 scaffold protein): FDR 0.232
- CCDC28A (coiled-coil domain containing 28A): FDR 0.232
- GDAP1L1 (ganglioside induced differentiation associated protein 1 like 1): FDR 0.246
- DUSP18 (dual specificity phosphatase 18): FDR 0.248
- TMEM39A (transmembrane protein 39A): FDR 0.248
- KBTBD6 (kelch repeat and BTB domain containing 6): FDR 0.248
- NEFL (neurofilament light chain): FDR 0.248
- IGSF11 (immunoglobulin superfamily member 11): FDR 0.249
- TMEM41B (transmembrane protein 41B): FDR 0.249
- FRY (FRY microtubule binding protein): FDR 0.249

Screen: Increased resistance to virus in HEK293T/ACE2, Virus: SARS-CoV-2 (Strain UF-1) 0.01 MOI
A genome-wide CRISPR screen was carried out in HEK293T-hACE2 cells to identify host factors required for SARS-CoV-2 infection.|(File 6 HEK SARS_Reinfection_0.01: MAGeCK HEK293T-Ace2 SARS-CoV-2 Low MOI 0.01 re-infection day 7 (d 20 total))
Cells: HEK293T/ACE2 (Embryonic Kidney Cell Line)
Setup: Virus Exposure, 20 Days, Virus: SARS-CoV-2 (Strain UF-1) 0.01 MOI
Phenotype: response to virus
